Organism: Mus musculus
Source: Enrichr library RNAseq Automatic GEO Signatures Mouse
Set type: genes differentially expressed between conditions of a GEO RNA-seq study

Up-regulated or higher (250):
Rad51ap1, Ifi211, Iigp1, Gm12250, Tfrc, Otub2, Sema4c, Ptdss2, Pola1, Plk4, Cdca8, Igtp, Capn5, Fhdc1, Spta1, Apol11b, Aqp1, Usp18, Gypc, Anln, Ca13, Rrm1, Cdc6, Kif18b, Cit,
Ankle1, Il1b, Tent4a, Apold1, Trim58, Tspan33, Lgals9, Sec14l2, Atp7b, Ccnb1, Slc6a20a, Fn3krp, Clec4e, Gpr84, Ect2, Dhx58, Arg2, Ncaph, Minpp1, Gpsm2, AW011738, Syt14, Ncapg2, Gfap, Samd11,
Gtse1, Epb42, Nqo1, Trim25, Uhrf1, Ache, Mov10, Dyrk3, Kif22, Irf7, Oas1b, Il1a, Mybl2, Kel, Pklr, Top2a, Cmpk2, Oip5, Tpx2, Ifit2, Daxx, Ccdc92b, Add2, F930017D23Rik, Ncapd2,
Ncoa7, Stom, Trim21, Ugt8a, Ces2g, C1qtnf12, Hbegf, Abcb10, Phyhip, Ifih1, Slc25a22, Ypel4, Cxcl1, Trim10, Gdf15, Pcx, Tgtp2, Sgo1, Ifit3, Hmmr, Kif4, Hk1, Sh3tc2, Hdc, Cenpe,
Depdc1a, Pax9, Oasl1, Chek1, Tars3, Ifit3b, Spire1, Ifit1, Tlcd4, Cep76, Cacna1g, Il1rn, Gm6548, Sptb, Hmgb3, Aspm, Espl1, Ccn1, Rgs16, Timeless, Rrm2, Tmod1, Zbp1, Serpina3f, E2f8,
Tnf, Sox6, Slc16a10, Tor1aip2, Tnfaip2, Cish, Fam117a, Cenpp, Vopp1, Mx1, Esco2, Mcm2, Fech, Oas2, Acod1, Fzd5, Dmtn, Eif2ak2, Pnpt1, Slc6a9, Prkar2b, Brca1, Itga5, Smc2, AI607873,
Uba7, Ifi44, Tal1, Ccrl2, Mns1, Clspn, Atad5, Dpf3, Atf3, Hemgn, Pif1, Klf1, Gypa, Ccl2, Mmp8, Serpina3g, Rhag, Cnnm2, Ckap2l, Acsl6, Ctse, Trem1, Rgs1, Ncapg, Apol8,
Gclm, Plk1, Slfn4, Ccne1, Pi4k2b, Mxd1, Zfpm1, Aurkb, Cracd, Oas1g, Tfr2, Ermap, Ca1, Rtp4, Isg15, Tor3a, Daam1, Ifit1bl1, Mpp2, Fancd2, Cxcl10, Epb41, Slc4a1, Btnl10, Oasl2,
Rsad2, Mx2, Pcyt1b, Irgm1, Cxcl5, Mrgpra2b, Slc39a8, Tmcc2, Sack1d, Oas3, Cpox, Cxcl2, Pcyt1a, Kif14, Slc22a4, Samd14, Isg20, Mier3, Rad54l, Parp9, Neil3, Il1rl1, Ptgs2, Slc43a3, Arhgap11a,
Maff, Oaf, Mtfr2, Mastl, Kif11, Diaph3, Inhca, Ier3, Nusap1, Gbp5, Psmf1, Tlr2, Psrc1, Kifc1, Optn, Ccl3, Spag5, Pip5k1b, Slc25a21, Slc43a1, Ank1, Ifi204, Nxpe2, Gadd45b, Mki67

Down-regulated or lower (250):
Mroh7, Sort1, Rassf10, Stard8, Bambi, Gm2541, Xcr1, Pex5l, Rims3, Hcar1, Arvcf, Chp2, Stxbp6, Hs3st3a1, Nfam1, Tlx1, Pla2g2f, Tmem150b, Ifngr1, Akr1b7, Zc4h2, Gm10644, Crb2, Per3, Slc22a17,
Msmp, Ift70a2, Flvcr2, Greb1, Tmem151a, D430019H16Rik, Otulinl, Ighv7-4, Tns4, Abhd14b, Rtn4rl1, Cav1, Evc, Atcay, Gabrq, Col27a1, Zfp40, Mal, Dact3, Oit3, St18, Ift70b, Akr1b10, Gm4149, Clec14a,
Ace, Plxnb3, Rpl14-ps1, 5730409E04Rik, H2-Q2, Gstt3, Tshz3, Fgfr4, Kcnh1, Pfn2, Shroom2, Nova1, Xlr3b, Kcnd3, Ccdc159, Edn3, Adrb1, Pabpc4l, Sbk2, Hlf, Kcnj10, Gprc5c, Dglucy, Aph1b, Crispld1,
Hpgd, Septin3, Mid2, Ppp1r3c, Rab3d, Rtl8c, Ushbp1, Mtus1, Kcna2, Cxadr, Asxl3, Fmo2, Gramd2a, Gjc2, Lrrn4, Skint3, Skida1, Tril, Acot11, Fgf11, Trmt9b, Cyp2s1, Cdk5rap1, Tspan15, Fam13a,
Sox17, Lrrn1, Sectm1a, Rnf150, Elovl2, Havcr2, Ccr3, Spns3, Celf4, Slc12a2, Efhd1, Tmem44, Tppp, Tmem273, Bmp3, Ccr2, Mybpc1, Mmgt2, Tifab, Il21, Trav7d-3, D930048N14Rik, Gm13241, Gm2673, C1qtnf7,
Nat8f3, Pcolce2, Ano1, Rab39a, AC125149.2, Fam149a, Trim5, Tlr11, Kazald1, Myom3, Olfml1, Adra2b, Etv5, Mmrn2, Ago4, Gpr153, Gata6, Arl11, BC028528, Meis1, Vsig4, Teddm3, Xlr3a, Ar, Susd3,
Pira13, Stard9, Ppl, Speer1d, Gm10645, Tcea3, Slc40a1, Rab3a, Pianp, Kcnj16, Kcnj9, Plekhh2, Aldh5a1, Zfp683, Hoga1, Nat8l, Gpr183, Gdf6, Slc25a27, Ddit4l, 9930012K11Rik, Cxcr3, Sall2, Slc5a11, Dnm1,
Ugt1a6b, Diras2, Itgb5, Abcg3, Rnls, Khdc1a, Il7r, Nxpe5, Gm19065, Slc45a3, Ceacam2, 1700048O20Rik, Pitpnm3, Slc16a13, Cd300lg, Cyp2ab1, Ppfia4, Klra14-ps, Cd300lb, Slc27a1, Igkv8-18, Cyp46a1, Serpinb10, Pcdh18, Fam13c,
Cx3cr1, Adam22, Crhr1, Tbx2, Abcd2, Dbp, Nicn1, Ackr4, Arhgef9, Plxdc1, Gpr34, Gm15452, Hspa12a, Npr2, I830077J02Rik, Bmp4, Gpm6a, Cd209a, Amz1, Ajm1, Col8a2, Dkk3, S1pr5, Zfp612, Ajuba,
Scd2, B230217C12Rik, Mmp11, Ldb2, Fignl2, RP23-9C19.1, Fndc4, Tmem38a, Cc2d2a, Btnl9, Plekha6, Camk1, Tcf21, Rab6b, Zfp503, Meis2, Gcsam, Scamp5, Hecw1, Fbxl16, Cyb5r1, Lrrn3, Zfp521, Phactr2, Gm3500

Gene set: Rig-I Minimal Potent Ligand GSE106229 2
Study: GSE106229
